Organism: Homo sapiens
Source: Enrichr library LINCS L1000 Chem Pert Consensus Sigs
Set type: genes differentially expressed after treatment with a drug or compound
Resource: https://maayanlab.cloud/sigcom-lincs/#/Download

Up-regulated or higher (248):
ABCB1, ABCC5, ABCG2, ACSM3, ADAM28, ADGRE5, AGR2, AHSP, AKR1B10, AKR1C1, AKR1C3, ALAS2, ALDH1A1, ALDH3A1, ANO1, ANXA1, AP5M1, AQP1, ARHGDIB, ASRGL1, ATP10D, ATP5MG, ATP6V0E2, ATP8B4, BAD,
BTBD3, C1QA, C1QB, C4BPA, C7, CA2, CADM1, CCL4, CCL5, CCN2, CCNA1, CCND2, CD55, CD69, CDC20, CDK2AP1, CETN2, CHRDL1, CIT, CKB, CLGN, CLU, CNOT2, COBL, COL4A6,
CP, CPA3, CREB3L2, CRP, CRYAB, CTSE, CX3CR1, CYBA, CYCS, DHDDS, DHRS2, DLD, DNAJB6, DNMT3B, DPP6, DPYSL2, DPYSL3, DUSP2, EAF2, EFHC1, EIF1AY, EIF5A, ELF5, EMP3, ENOPH1,
ENOSF1, EPCAM, EPHX1, EXT1, EZR, FABP5, FABP6, FASTKD5, FEZ1, FGFR1, FGFR3, FHL1, FHL2, FOLR1, FOSB, FTH1, FXYD2, FZD5, GABRP, GCLM, GLIPR1, GLO1, GPATCH8, GPX3, GTSE1,
GYPA, HAVCR1, HBD, HERPUD1, HMBS, HMGN5, HOPX, HSD17B11, HSPA6, HSPB8, IER2, IGFBP1, IGFBP4, IGFBP5, IL18, IQGAP2, KCNK1, KDM5D, KLHL9, KRT18, KRT19, KRT7, KRT8, LAPTM4B, LEFTY1,
LGR4, LITAF, LPCAT1, LPL, LRRC40, LXN, LYN, MACF1, MAGEA12, MAGEA3, MAGEA6, MAGT1, MAP7, MARCKS, MATN2, MBP, MCM3, MCUR1, MEST, METRN, MFAP5, MLXIP, MMP7, MPHOSPH9, MT1M,
MYOF, NHERF1, NKG7, NPIPB3, NPR3, NPTX2, NPY1R, NR2F6, NUP37, OSBPL10, OSMR, OXCT1, P2RY14, PAGE4, PAWR, PCTP, PDE8B, PHACTR2, PKIG, PLA2G2A, PLAC8, PLBD1, PLCE1, PLIN2, PNMA2,
PPOX, PRDX2, PRG2, PTER, PTGER4, PTN, PTPRK, PTPRN2, PVALB, RAB4A, RAP1A, RASA1, RBPMS, RFC2, RGS1, RHOF, RNASE2, RNASET2, RPA3, RPS4Y1, RPS6KA1, SATB1, SCGB1A1, SCRG1, SELENBP1,
SELENOP, SERPINE2, SFRP4, SFTPA2, SFTPD, SLC15A2, SLC17A3, SLC18A2, SLC27A2, SLC34A2, SLC37A4, SLC38A1, SLC39A8, SLPI, SNRPB2, SOCS2, SPAG6, SPINK2, SPON1, SRGN, SRI, STEAP3, TARP, TBL1X, TCN1,
TGFB1, TGFBR2, TGM2, TLE1, TMPRSS2, TMT1A, TNIK, TSC22D1, TSPAN13, TSPAN4, TSPAN5, TSPYL5, TTYH1, TXNIP, UBE2S, UGT2A3, UPK1B, VAMP8, VWA5A, WWC1, YTHDF1, ZNF652, ZSCAN31

Down-regulated or lower (247):
SLC35G2, DEPP1, MX1, BHLHE41, PSMB7, IFIT1, CALML3, KRT14, MAPKAPK2, SHROOM2, SH3BP4, LAMP3, FZD10, SLCO3A1, CAMK2N1, BIRC3, TCF4, TREM1, SH3BGR, GULP1, COL15A1, GALNT2, GALE, F5, PGGHG,
TSPAN8, KDM6A, KAZN, NRN1, INSM1, CD58, COLEC12, HSPA2, DKK1, LTB, VIM, ASAP2, EIF3A, PDGFRL, ST6GALNAC5, INHBA, SCYL3, ECPAS, OAS2, NCKAP1L, COL5A2, SDC2, IL1RN, SMCO4, CXCL10,
MPP1, NOX4, ISG15, GLUL, EDF1, SEMA4A, AQP9, EIF2S3, G3BP1, ALOX5AP, LPAR1, PFKL, ADCY1, PFN2, SLC39A6, ZIC1, FXYD3, MNAT1, MSRB2, RIN2, TCTA, HDHD3, GSTP1, CXCL9, SAMD4A,
RNASE1, LYST, RSAD2, STK38L, TBX3, COTL1, BEX4, S100A9, FIS1, RGL1, PCOLCE, LRIG1, CSF2RB, NSG1, LY96, IFI44, ACTA2, PTX3, HSD11B1, GIMAP4, SLC25A13, FRZB, TNFAIP6, DERA, GLRB,
MYCL, CXCL11, BPHL, RAB31, GPRC5A, CXCL8, GPX1, PUDP, STEAP1, PGD, SERPINB2, UGDH, PBK, PGF, PDZRN3, BSPRY, CHN1, PSAP, MAF, NDRG1, PLEKHJ1, PSMC5, APOD, LEF1, ZNF586,
DPYD, MME, PAPSS2, LPAR2, PIP, S100A8, SLC16A6, TRIB3, IDI1, IL32, CXCL3, CCL2, F13A1, SCGB1D2, RHCG, FXR1, TMEM268, MRPS16, QPCT, SOX9, ISG20, SPRR1B, OXA1L, ACOX2, IL7R,
GJA1, SLC31A2, GREM1, CHI3L2, CDV3, ROBO1, TRAPPC3, POU4F1, LAMB3, CAPN3, HACD3, RHOH, GLCE, HLA-DQA1, UCHL1, DCT, TOX3, PDGFC, CHMP6, TIMM13, NCK1, GBP1, LOX, CHRNA3, SERPINF1,
LAP3, PALLD, PBX3, EHD3, TCF12, DDX3X, SCGB2A2, MYLK, ABLIM1, TDO2, MARCKSL1, HOXB2, ADM, NXN, WNT5A, CYP26B1, PDE4DIP, P4HA1, RAPGEF5, ACVR1, PEG3, CXCL1, CFB, CHST1, SUGCT,
TPM2, RPL39L, CX3CL1, TBC1D4, G0S2, S100A14, RAI14, OAS3, RAB11FIP2, COL1A2, DDR2, PI3, IFI44L, PRPF4, GNA11, FCGRT, USP7, OPTN, EPB41L3, ATP1A2, IFIT5, EMP2, PRAME, KIAA0930, SERPINI1,
SCML1, RAB38, CEACAM5, HOXC6, EMP1, FAS, FN1, FBLN2, EDEM1, ITGAE, TWIST1, SSPN, DPEP1, KANK1, GATM, TIMP3, PRRX1, SULF1, NNT, CXCL13, LRP4, IL6R

Gene set: LIVF001-008
